BRD-A15415227_GW 1929_HT29_6.0_h_10.0_um
Homo sapiens, Harmonizome dataset LINCS L1000 CMAP Signatures of Differentially Expressed Genes for Small Molecules

Set type: small molecule perturbation
Association: gene-small molecule associations by differential expression of gene following small molecule perturbation
Measurement: gene expression by L1000 assay

Increased expression (18):
ABCC4, CLIC5, DKK1, ELOVL6, HACD2, LOC100505650, MAFB, MAGEA3, ME1, ODC1, PGM1, PLS1, PTP4A1, RARRES1, RRAS2, TBC1D9, TLE1, WT1

Decreased expression (8):
BSG CPE FBN2 MOXD1 PSMB8 RGS2 RPS4Y1 TIMP3
